Organism: Homo sapiens
Source: Enrichr library LINCS L1000 Chem Pert
Set type: genes differentially expressed after treatment with a drug or compound
Resource: https://clue.io/

Up-regulated or higher (295):
FAM174C, NPAT, NOX4, CETN1, CPD, SMNDC1, PHKB, APOC1, ACKR4, ODR4, EDA, TAF1D, HSPG2, GPR22, EIF1AX, CNIH3, GALNS, ARL2BP, EGF, CLPB, EPB41L3, LRPAP1, H4C4, CLDN7, DCAF11,
ALAD, DYRK1B, EZH2, TAF4, LAMA2, CORIN, KLHDC8A, ATP6V0A2, ARHGAP33, EFHD1, NPM1, HMGA2, TAF6, FGF5, PGM5, RAE1, FOXF1, NOP14-AS1, KLK3, RHOV, ACAN, HTT, SORBS3, CHRM3, RAD50,
ATG3, TAF1A, EMC7, EHD3, ACAP1, MLN, RMC1, GABRB2, HFE, CDKN1C, AKAP8L, SLC17A7, ARSD, AKAP9, REG1CP, CBX3, EHD1, FMO2, CDK4, TBXA2R, TSKU, FBXW12, RNGTT, CAPN10, CLN8,
CTBP1, ECH1, ADGRL4, IL12A, ZNF451, GYPA, NABP1, PCK2, INKA2, FAIM, ANKRD17, POLD4, C1orf116, WASHC3, RENBP, ANGPTL2, MFF, CCL25, HCFC2, LDB3, GAPVD1, CPB2, SPAG7, APOE, POLR1C,
ATP11A, FZD3, CA14, BIRC5, CD44, CCDC59, CD4, ANXA11, SYK, HOMER2, DHRS7, SHB, CD24, PTK2B, AGPAT1, DTNA, REEP4, PTPRF, ITGBL1, APLNR, CCDC22, ITGB1, ADCYAP1, PNMA2, APMAP,
ATXN2L, SZRD1, H2BC4, COQ7, GFOD1, ALDH18A1, EI24, CDC42, CCND2, ATP1A1, UTP14A, DPM2, GABRB3, DDX28, HNF4G, HUS1, PSIP1, GZMA, CERS4, TFAP2A, DYRK2, RPA1, DDX60, CACNA1D, PPP1CA,
HEMK1, HS2ST1, ITCH, CYSLTR2, UBQLN2, GREM2, BRCC3, WFDC8, HUNK, DCT, BIN1, DKK3, CACNG4, TCL6, FUT9, CEP76, MAP2K5, TBC1D1, ENDOU, GPR107, C6orf62, DAZAP2, ABR, CENPF, ARF3,
PCDHA10, LSM14A, HLA-DRA, NALF1, PDE4DIP, CCDC86, CD59, DDX31, AP2S1, IVNS1ABP, ABCF2, KIAA0753, LAP3, KHDRBS1, EN1, CXCR3, PODNL1, ARPC4, JPT2, HIC2, CREM, PAX8, AP1S1, BTN2A2, CHD8,
MYOZ2, RAB3GAP2, PKP3, CCDC6, PPP1CC, BLVRB, ICA1, UBE2C, TAX1BP1, CDC14B, AASS, HACL2, OXSR1, ITPR1, KIF5C, GGA2, ATP2C1, PPFIA4, SRCAP, RTN3, PNP, BCL7C, QKI, AK2, ITSN1,
GADD45A, GSTA3, ITGAX, GRM5, DNAH6, NPEPL1, ELAVL1, ANKRD10, GATA4, ARC, TBC1D31, AGO2, DSTNP2, CRKL, FAM149B1, ENPP1, NTRK2, NFIB, ATPAF2, PWP1, ALDH3A1, MYNN, CACNG5, ACO2, ARHGAP35,
AQP1, FRY, GTF2H2B, ATP5F1D, CSTF2T, AOX1, BCAN, PRKAG2, TCF12, UBTD1, CDADC1, COL1A1, GCAT, LOXL3, BAP1, CAPG, ABCA5, CFH, NPC1, PSMG1, CEP104, BAMBI, KDM4B, HAVCR1, NOX1,
ITGB5, NEDD4L, NOS3, CALU, NALF2, BAG4, ARID5B, ACTL8, AMDHD2, NPAS2, CDH6, FBLN1, ATXN10, PLCE1, EYA1, EDEM3, FBXW10B, OGFRL1, WSB2, ATP2B1

Down-regulated or lower (255):
ATXN7L1, HHEX, DHRS2, IGSF3, ATG4A, CDK6, ASGR2, CYP1A1, ASB4, CD93, BRCA2, LRRC41, CEP135, HLTF, ADGRE3, IARS2, PSME2, TACC2, ZSCAN12, CEP97, DECR2, CNTNAP1, DDX47, RBM15B, CTSE,
HEBP1, NELFB, ZZEF1, STAP2, CWH43, ASB8, ARL1, IFRD2, EML3, CALR, CBLB, CLEC5A, PRSS23, CHD3, GABPB1, TRPV6, ACTB, ZRSR2, CNOT4, BHLHE40, HBQ1, DCK, DMAC2, RRN3, CSNK2A1,
GNB1, ZNHIT6, HMOX2, HNRNPH1, CNPPD1, CTNNA1, HNRNPDL, C2orf68, DMD, HIF1A, FBXO11, ZNF787, CRK, CENPC, LSR, FAM135A, AJAP1, KIT, CLTCL1, RUVBL1, HAP1, PTK2, ARPC4, HDLBP, FBXL6,
TSPAN4, DLX5, KPLCE, PDLIM1, ABL1, CPA4, COPB2, OLFML2B, GGA3, EPX, INAVA, CADM4, CASP7, ASS1, ATP5F1C, AGGF1, B3GALT1, MOG, ALMS1, POLR1HASP, ATN1, CRISP3, DNAJC1, ALDH3B1, ZNHIT1,
BEGAIN, GRAMD1C, TRIM2, TRAPPC6A, DIO3, FHL1, ATP6V0A2, P2RY13, CD209, SHLD2, FAM50A, GALR1, IL6, CYP2W1, PSMC6, RECK, GFI1B, GABRP, RFX5, CSPG4, CD8A, BRD4, HILPDA, DICER1, ZNF84,
FZD7, DSP, CRY2, ZYX, GSDME, KDELR2, ZNF589, COL8A1, BBS4, HLF, KDSR, GAST, SNCA, PTGER4, FH, HESX1, CRYAB, STAT5B, OXCT1, PRUNE1, AFF1, RNMT, CASK, ATP5MG, RPL39L,
COL4A6, ACTR5, RRP8, SNX13, NPRL3, ZSCAN16, PAPPA2, GUCY1A2, ATP6V1D, ZNHIT3, TMEM259, GPR161, ADCY1, HSD17B12, POLR2K, CES3, KANSL1L, FYN, CD82, C19orf53, ZNHIT2, ARHGAP25, TOP2A, DAXX, CHST3,
DAPK1, GRID2, ZC2HC1C, GRM4, H2BC8, ANXA2, CACYBP, JMJD7, HOXD11, ZNF79, AKAP9, ADCY2, CAPNS1, BLOC1S1, TIMCC, ZPBP, IGHM, DDX3X, FRMPD4, ANKRD12, CR2, CDH18, CCT5, CDKL3, ADO,
H3C12, ZP2, DMAC2L, CDC16, CYBB, FLT1, B4GALT7, GABRR2, ELK4, COL5A1, NUP133, NRAS, CD80, ADD3, CHRNG, CTSD, H2AZ2, BLNK, CLIC3, AMH, ZNF93, GPD2, ISG20, ZNF839, IQGAP1,
MAPKAPK2, AKAP10, NUS1P3, ZDHHC6, ADCY9, FIS1, AGER, ATXN3, AURKA, BCKDHB, KNG1, NENF, IGF2R, ZNF783, LYRM1, CABP5, CANT1, DNAJB5, FN1, DEGS1, CD86, TMEM258, CHL1, HADHA, BCL6,
ARFGAP1, IKBKE, CDKL5, CRYBB1, EED

Set: CPC006 PC3 24H-narciclasine-10.0
